# EGFR drugactivation rat GSE5282 sample 1866

Organism: Rattus norvegicus
Source: Enrichr library Gene Perturbations from GEO
Set type: genes differentially expressed after knockdown, knockout, mutation or overexpression of the named gene
Resource: http://www.ncbi.nlm.nih.gov/geo/

Up-regulated or higher (348):
Itgb1, Ppp2r1b, Atp1a1, Phlda3, Lmna, Schip1, Fbl, Eif5a, Fdps, Emp3, Stard13, Ipo7, Ccl20, Ier2, Mybbp1a, P4hb, Mgp, Niban2, Snhg4, Ttll12, S1pr3, Tinf2, Ptgis, Timm10, Ppp1ca,
Ccnh, Gstp1, Bcl10, Hsp90aa1, Tjp2, Hnrnph1, Ddx21, Adss2, Axl, Rab5if, Map2k3, Eif3j, Tnfrsf12a, Pja1, Ywhaz, Lyst, S1pr2, Zmiz1, Epha2, Ccl7, Slc2a3, Arf4, Pdp1, Tsr1, Cryab,
Rnf149, Mtap, Anxa2, Tspan5, Fbxl5, Lgals1, Eif5, Cx3cl1, Utp4, Akap12, Eif1, Mat2a, Gypc, Idi1, Hspd1, Strn3, Acsl4, Crabp2, Fst, Tubb5, Arl4c, Sh2b3, Ebna1bp2, Ywhag, Mcl1,
Sfpq, Myof, Mapre1, Emc6, Arg1, Plaur, Tpi1, Esm1, Rap1gap2, Tcp1, Marcksl1, Cdk17, Srsf2, Serp1, Ptpn12, Rgs2, Pa2g4, Tra2b, Nop9, Slc12a2, Ppp2ca, Kdm1a, Eif2s2, Fjx1, Rbms1,
Xbp1, Rps3, Sar1a, Lgals3, Junb, Rasal2, Cyth3, Smim3, Oaf, Dynll1, Ppa1, Tagln2, Medag, Ipo5, Hnrnpab, Atp1b3, Eef1e1, Areg, Tgfb1, Eif4e, Nedd8, Tomm20, Ano6, Ndufaf4, Kpna4,
Cav2, Myc, Gapdh, Mmd, Arf6, Ankrd28, Vcl, Tomm70, Slc7a5, Lrrfip1, Rpl37a-ps12, Ankh, Ctsl, Serpine2, Chsy1, Prmt1, Hsph1, Nip7, Sdcbp, Cstf2t, Utp3, Serbp1, Rasa1, Zfp36l1, Tuba1c,
Bin1, Ankrd50, Nup153, Nfe2l2, Tubb4b, Jun, Spry2, Eif6, Klf10, Pdgfa, Tes, Eif1a, Tfrc, Snu13, Cct3, Ccnyl1, Ngf, S100a6, Cxcl16, Gtpbp4, Pcbp1, Ezr, Sdc4, Pgk1, Ripk3,
Atf4, Krt8, Serpinb9, Nfkbiz, Mcfd2, U2af1, Efhd2, Mex3c, Uap1, Ets1, Sh3bgrl3, Odc1, Ahnak, Lamc1, Trib2, Nop58, Eef1b2, Wdr1, Actn1, Pamr1, Pdpn, Acly, Egr2, Cnbp, Nppb,
Pmepa1, Ldha, Ptp4a1, Ptgs2, Rab11a, Eif3b, Hspa5, Cd55, Hk2, Gja1, Tmem185b, Dusp5, Map2k1, Uba2, Fkbp1a, Ddx3x, Cycs, Fosl1, Eif4a1, Clic4, Myo1e, Trio, Pak1ip1, S100a4, Ifrd1,
Pgam1, Pfdn4, Grem1, Ran, Clic1, Pkm, Ptma, LOC100912470, Dhx15, Cyp51, Metrnl, Cnn3, Psmd5, Baiap2l1, Csf1, Bhlhe40, Rbpj, Eif2s1, Zfp36l2, Tnfrsf11b, Rtn4, Cd63, Wdr77, Bzw1, Nqo1,
Tmem100, Mt2, Ube2d3, Egr1, Coq10b, Sema4b, Postn, Npm1, Irf2bp2, Hbegf, S100a10, Ier3, Serpinb2, Emp1, Timp1, Cd44, Bcat1, Cttnbp2nl, Nsun2, Socs5, Tgfbr1, Icam1, Ccl2, Pkp1, Tubb2a,
Errfi1, Plec, Litaf, Lox, Cd82, Sat1, Lrrc59, Nop56, Antxr2, Slc20a1, Tubb6, Penk, Glrx, Ptges3, Tnfrsf26, Amd1, Mapk6, Sgk1, Kctd5, Azin1, F2r, Msn, Rrs1, Cdc42ep4, Hmox1,
Plp2, Anxa5, Ywhah, Pvr, Spp1, Cav1, Sdc1, Dusp6, LOC100912465, Fn1, Map1b, Nucleolin, Dok5, Il6st, Pxn, Pfn1, Btg1, Gnl3, Mmp14, Capn2, Usp14, Efemp1, Akr1b15, Cebpz, Gar1,
Msmo1, Ugdh, Eno1, Ripk2, Srxn1, Set, Twist1, Vasp, Etf1, Kifc3, Fus, Txnrd1, Hspa8, Alyref, Cfl1, Fhl3, Ppp1r18, Slc25a5, Atp6v0c, Tgif1, Hnrnpc, Arl6ip5, Aldh1a3

Down-regulated or lower (252):
Tceal9 mt-Nd2 Ccng1 Rnasek Eid1 Col8a1 Itm2b Pcolce Rplp0 Cdkn1b Rps18 Oat Smoc1 Tax1bp1 Ifitm2 Sptan1 Btf3 Cemip Lats2 Rpl22 Pawr Spats2l LHFP Pdlim2 Pls3
Lamp2 Stat1 Ppic Oxr1 Mxra8 Tfap2b Rpl3 Lmo4 Col1a2 Sema3c Col3a1 Ftl1 Fgfr3 Rpl29 Rps15 Ndufb4 Cobll1 Anapc5 Loxl1 Rps4x Gadd45a Ctdsp2 Myl6 LOC100910776 Ifgga2l1
Emc2 Gas6 Serinc1 Bnip3l Scpep1 Dhrs3 Emilin1 Cpxm2 Selenbp1 Commd3 Rps19 Casp4 Rpl21 Ccnd3 Rpl12 Rpl5 Svep1 Akr1a1 Sod1 Gda Col4a5 Gpc2 Dpysl2 Nudt4 Ccdc80
Cd47 Hey2 Bsg Id1 Ctsa Washc3 Bgn Tbx15 Septin7 Serinc3 Skil Wls Tmem98 Prnp Sec61g HIST1H2BH Tspan3 Cdc42ep3 Fuca1 Rps12 Esd Fmo3 Agtr1a Slc6a6 Lurap1l
Cacybp Fat1 Pnrc2 Rps27 Macf1 Sema3d Ackr3 Fhl1 Rpl37 Ap2m1 Igfbp2 Laptm4a Glo1 Tob1 Gstm2 Lxn Rpl10 Cyp26b1 Bnc2 Tm4sf1 Gadd45b Mfap4 Rps15a Cavin3 Ccn5
Npr3 Chmp5 Plxnb2 Tmem215 Tmsb4x Ccng2 Slc40a1 C3 Cdh11 Ogn Dab2 Cavin2 Sdc2 Hmgn2 Mat2b Cpe Wdr6 Nucb2 Ccn3 Dennd2b Fmod Cst3 Spcs1 Rnd3 Phldb2
mt-Co1 Dusp1 Boc Armcx2 Stk17b Acta2 Cytl1 Psap Sparc Id3 Gask1b Ubb Col8a2 App Tmem59 Snx2 mt-Cytb Rpl31 Itgbl1 Ppib Eif3e C1r Klhl7 Fstl1 Gpx1
Pygb Rpl19 Col1a1 Ifi27 Maged2 Cyb5r3 Rpl7a Eef1a1l2 Maged1 Alcam Hsd3b1 Grn Plpp1 Pgrmc1 Calm2 Filip1l Rplp1 Slc5a6 Grcc10 H1f0 Abi3bp Cd81 Foxp2 Myl12b Nop53
Aars1 Actg2 C1s Ctsh H2az1 Selenow Adgrl2 Tagln Fkbp9 Crim1 Bmp4 LOC100910406 Nupr1 Igfbp7 Scara5 H2az2 Wfdc1 Tab2 Rps14 Man1a1 Dkk3 Hprt1 Fzd2 Hibadh Lypla1
Rnf14 Gclc Hbp1 Txnip Ephx1 Lpl Gsta1 RGD1309362 Pros1 B2m Nkain4 Emp2 Amotl2 Rpl22l1 Hp1bp3 Myl9 Grb14 Eif3f Id2 Cd200 Nedd4 Itm2c Rpl23 mt-Co2 Naca
Cfb Cox7a2l

Study: GSE5282
